# BRD-K73523821

Organism: Homo sapiens
Source: Harmonizome dataset LINCS L1000 CMAP Chemical Perturbation Consensus Signatures
Set type: small molecule perturbation
Association: gene-small molecule associations by differential expression of gene following small molecule perturbation
Measurement: gene expression by L1000 assay

Increased expression (207):
LRP4, METTL25B, ECH1, SMARCC2, AMDHD2, GALT, DNPH1, S100A4, NELFE, TMED1, PSMB8, DGKA, FAM50A, ADGRG1, PDZRN3, BLVRA, MPST, PPIEL, DCTN2, TBL1X, FBLN1, ZNF282, RTL8A, CARS2, ABCG1,
TRIOBP, LRP1, IFI35, CTDSP1, EML3, LRFN3, PAFAH1B3, RGS20, ARFGAP2, DRAP1, THBS3, SLC4A2, ORMDL2, RUFY2, TWF2, RHOC, HSPG2, PACSIN3, MZT2A, NBL1, SPG11, NCOR2, CSNK1E, SERPINB6, ROM1,
SPON2, FXYD5, FGFR1, CTSF, TP53I3, CRIP1, DCTD, ARHGEF2, TCIRG1, MAP3K6, LAMA5, CAVIN3, BMP1, ROR2, PYCR1, CTSL, CSTPP1, PIGB, MLST8, MAGEA12, CT62, PNKP, CDK4, RGL2, CSPG4,
GALE, DNPEP, IFT140, SNED1, DPEP3, EVA1B, SOX13, APOD, ANXA11, PLPP2, UBXN1, FHIP2B, CD151, RABAC1, TMEM134, MYO3A, ZMYND8, PGLS, TCF12, PNMT, LY6E, APEH, LTBP4, AARSD1, UBE2L6,
C14orf93, IL2, CBLC, VPS50, DLX4, DDX23, EFNB3, PLCG1, MPI, MTG1, CTSA, CYB561D2, FMOD, DNAJC17, TXNRD2, ECI1, COMMD4, MDK, THOC5, TGFBI, KCNN4, DUS2, ALG12, FLII, MICALL1,
AP1G2, IL26, WDR13, CFD, C3orf18, TBX1, IGF1R, OPLAH, EFNA4, ATP6V1F, TBC1D22A, TCF25, CRYBG2, MED12, CDC16, CLN3, PPIE, POLM, TOM1, ACADVL, NDE1, MMP14, SLC2A6, ALG3, GBP2,
ZNF783, COLEC12, ZNF334, ORAI3, AKT1, C1QTNF3, HDAC9, NECAB3, PXDC1, CTDNEP1, ADGRE5, RING1, NIT1, GLI3, FBXL7, COCH, PXN, RABEP2, ETFB, NDUFAF3, DMP1, PRSS21, PARP3, TRNAU1AP, PORCN,
AP4M1, UBASH3A, CIC, AHNAK, PEX14, GAPDHS, S100A13, ZNF821, RNPEPL1, ACP2, SPHK2, TMPRSS15, ZBBX, TMEM109, GOLM1, MSL3, SAA3P, SLC38A7, TMEM222, LRCH3, PICK1, GMPPA, CAMTA2, BCKDK, SOX18,
DNASE1L1, LDB1, ITPR3, STX4, ITGB5, ARAP1, HTRA2

Decreased expression (216):
KPNA2, PARM1, SLC7A2, UTP3, HHEX, TFAM, HOXA5, PJA2, RPIA, MSRA, RNASE6, RB1, MOAP1, NOL11, CSTF3, AGO3, TOMM20, DNASE1L3, SPRING1, NEUROD6, AIF1, SP4, TNFSF18, NUDT21, TFB2M,
RNF138, PRAMEF10, ODC1, RPS6KB1, USPL1, EAF2, TIMM17A, GLE1, PTP4A1, SUB1, DHFR, AAK1, EPHA4, NPHS2, OLA1, RNASE3, TNFRSF10D, HAT1, NOCT, TSLIG3A, SAA4, CDV3, GAPVD1, RAB14, FOXN2,
PSMD12, IKZF5, CDK1, HAO2, ASNSD1, DNAJC3, SLC17A1, ASPM, CYP4A11, CD5L, PPP6C, PPP2R5E, ABCE1, HOXA4, RNF139, OLFM1, UBE2N, DDIT3, KCTD20, PAH, KHDRBS3, CLINT1, TMEM183A, CDC27, PRPF38B,
SLC2A9, EIF2S1, PLPBP, ATAD2, LGMN, HSPA13, SFPQ, TRIM37, GBA3, BCAS2, KLHL29, G3BP2, RBBP5, CCDC15, MS4A3, FBXO5, DDAH1, MNDA, GNA13, ISCA1, TDG, CUL3, URB2, TIPRL, PPP2CA,
DDX18, GRIN1, ZC3H15, RNASET2, APOC2, HPD, SSR3, MTDH, BHMT, SYK, LY86, PREPL, ATP2B3, NAA15, IFNGR1, SLC4A1, CRYAA, EDEM3, MTMR6, GPR50, DSCC1, DEPDC1, ARL6IP1, PLEKHF2, CIT,
RDH14, ITIH2, TRAF6, PRRC1, ADCYAP1, GPR52, ANKRD46, MS4A6A, CCL20, DPF3, RPS24, CDC50A, RCHY1, CALB2, EFR3B, RIOK3, PLEK, MAK16, CITED2, RAD21, SMC6, SERPINB8, ZBTB11, KCNJ14, RBM25,
PSMD6, DNM3, RGS4, DERL1, TEX13B, CERT1, TRIM23, CCL14, TG, SLC28A3, TRA2A, SMURF2, RAPGEF5, KIF5A, STMN2, PSMC2, BTBD1, CADM3, POLE3, ARMC8, CNTN2, LAPTM5, PTRH2, RTN3, USP14,
TMOD1, GLRX5, AKIRIN1, SERPINI1, TAAR3P, NRG1, POU5F1B, CKAP2, SYPL1, STMN4, DNAJC6, MYL12A, GTF2B, DNAJC9, COQ10B, KRR1, YRDC, STARD13, WASF1, MAX, RGL1, CDH11, NUDT15, ENDOD1, SYP,
SERPINB10, CHORDC1, HSPA9, SRPRB, NOX1, MRPL44, FBXW2, ZFR, GTF3C4, RRM2, RMC1, RHOH, CHST4, NCF4, MTPAP, SLC12A3
